# CPC011 PC3 24H-orlistat-10.0

Organism: Homo sapiens
Source: Enrichr library LINCS L1000 Chem Pert
Set type: genes differentially expressed after treatment with a drug or compound
Resource: https://clue.io/

Up-regulated or higher (93):
CLPX, BTF3P11, ATP1A1, SYK, ATF1, CLDN7, CCHCR1, EMC7, BICD2, MAIP1, CBFA2T2, LONP2, ADH5, CCR9, DSG2, PPP1R14B, APOE, GPR22, NOL3, ATXN10, ANXA11, DCAF11, SNCA, EP400, RAP1GAP,
NOTCH1, NOS3, HEBP1, PKLR, CACYBP, RGS5, C2CD5, CHRDL1, LDB3, GMNN, ALOX5AP, BATF, BDH2, AKR1C3, DLGAP1, NQO2, ARID5B, APEH, MSH6, MLN, ANP32A, MTERF3, ARHGAP28, RASGRF1, CDHR1,
EDA2R, CA12, ASRGL1, TNFAIP8, DLEC1, RPL18, GGA2, AKR1B1, SOX11, ERLIN1, ATP5F1D, DNAJC12, VAV3, DNAI2, RRAGA, C1QB, ARHGEF3, COL1A1, PLEKHH3, CLTA, EDEM3, GNB5, HNRNPH3, NPEPL1, EPS8L1,
LOXL3, DLGAP4, PTK2B, REEP4, NAXD, EPOR, PHKB, RPA1, CERS4, RREB1, CHRNG, LOC220594, SLC27A3, ARHGEF15, NOSIP, HLF, AQP1, CNMD

Down-regulated or lower (23):
APRT, BTBD7, CLEC16A, COPB2, CRB1, CSGALNACT2, CYP2E1, DDX3X, DMAC2, DNMBP, IFRD1, INHBE, ITGB4, LILRA5, MAPKAPK2, NPM1, NPRL3, PRKAR1B, PRMT8, PSMA2, RNF128, TERF2IP, TRAM2
